# LJP006 MCF10A 24H-PD-0325901-0.12

Organism: Homo sapiens
Source: Enrichr library LINCS L1000 Chem Pert
Set type: genes differentially expressed after treatment with a drug or compound
Resource: https://clue.io/

Up-regulated or higher (166):
PYCARD, SPINT1, SELENOP, RARRES2, PDGFD, FILIP1L, CP, OBSL1, EFNA1, PLCB1, MFAP5, CBLB, MUC1, TXNIP, JAG1, C1R, P4HTM, MXI1, H2AC6, HSPB8, STK38L, PTGES, SOX4, CAPN1, SEL1L3,
SYBU, BLVRB, ABLIM1, SLC16A7, TUBA1A, AOPEP, MXRA5, KRT19, AHNAK2, PLA2G2A, AKR1C2, SOD2, AHNAK, VTCN1, WIPI1, KRT4, IL1R1, TRPS1, MTSS1, IFITM1, CD47, ISG15, DCN, MX2, CSTA,
SULF1, NEBL, AKR1C1, RASSF2, IFIH1, OSR2, PDCD4, MAF, CDKN1C, ADIRF, CYP4B1, ACKR3, FBLN2, DNAJB2, TPM1, SPAG4, CRYAB, DEPP1, MYL9, DRAM1, KRT13, SH3BGRL, THBD, IGFBP5, S100A4,
TRIM22, CLDN7, KRT6A, H2BC12, CFB, SCD, TCEAL4, H2AC25, LEPR, CLU, STOM, TMEM45A, CDR2L, EPS8L2, SH3YL1, RETREG1, WBP1L, ATP2B4, CYB5R1, C3, TENT5A, ABCG1, FABP4, C1RL, TSC22D3,
S100A8, ITGB4, PPL, S100A14, GLUL, TRIM8, ANXA4, BTG1, ATP9A, DNAJC15, CXCL5, FKBP1B, OPTN, TRIM29, DEFB1, SYNPO, FBLN1, SULT1A1, MEIS1, TFPI, VAMP8, ARL6IP5, DSP, SLC2A5, IFI27,
RARRES1, FOLR1, F13A1, CARMIL1, HERC6, SERPINA3, RGS2, SCPEP1, TUBB2B, MME, SPRR1B, PBXIP1, KRT23, CRIP1, EHD3, IL1B, KRT15, IFI6, SSBP2, NDRG1, ALDH2, CTSD, PROM1, TMT1A, ASCL1,
IGFBP3, PIK3C2B, VWA5A, PNRC1, SCGB1A1, TNXB, DDR1, YPEL5, TNFSF10, ASPN, ORAI3, HCAR3, PINK1, CFD, C1S, CYFIP2

Down-regulated or lower (169):
SHCBP1, RANBP1, PLAT, KIF18B, TACC3, ASPM, RAD51AP1, PARP2, USP1, KIF23, MCM2, SERPINE2, CDC6, ESPL1, MCM3, POLE2, CDC20, TSPAN5, UPP1, ANPEP, MMP9, PBK, SLC7A11, CSE1L, DEPDC1,
RAD51, TMPO, TMEM158, KIF14, CIT, DONSON, RFC4, EGR1, CEP55, GINS2, FEN1, NCAPG, PTTG1, MELK, UBE2S, CCND2, STEAP1, CCNA2, CENPN, KIF20A, SRM, LSM5, CKS2, EGR2, SLC20A1,
KIF11, MCM7, ANP32E, SH2B3, SUV39H1, NDC80, CCNF, TTK, ITGB5, NCAPG2, MCM4, PHLDA2, SPRY2, VIM, DUSP6, HMMR, TIPIN, DDAH1, NELL2, SFRP1, SYNJ2, BIRC5, HBEGF, DNAJC9, MCM6,
MCM5, GINS1, UAP1, DTL, PHGDH, TRIP13, EXO1, HJURP, HMGA2, RACGAP1, DBF4, EIF4EBP1, KIF4A, CDCA3, SPDL1, DUSP5, CDKN3, EZH2, IER3, LMNB2, BRCA1, NUSAP1, ZWINT, SCGB2A2, RFC3,
RRM2, PCLAF, MKI67, NEK2, CXCL1, H2AZ1, CDCA8, RGS4, FOSL1, PRC1, MYBL2, LMNB1, CDC25A, STUB1, MAD2L1, NEIL3, BUB1, UBE2C, CENPU, TOP2A, DUSP2, DLGAP5, ECT2, NAV3, SPC25,
CCND1, MCM10, ETV5, PSMC3IP, GAL, CDC45, CENPA, APOBEC3B, YKT6, ASF1B, EFHD2, NPY, DUSP4, PLK1, CDK1, PMAIP1, PHLDA1, TYMS, MLPH, LBR, FOXM1, CCNB2, NCAPH, NID2, NT5E,
LIG1, NRGN, VRK1, SMC4, AURKA, FANCG, RFC2, TMEM97, ATAD2, GTSE1, MYBL1, KIF15, PSAT1, CKS1B, TPX2, CCN1, CENPF, HMGB2, AURKB
